Gene set: Berbamine (dihydrochloride)_LS 180
Species: Homo sapiens
Database: Harmonizome dataset Tahoe Therapeutics Tahoe 100M Perturbation Atlas
Description: Berbamine (dihydrochloride) perturbation in LS 180 cell line (Tahoe Therapeutics)
Set type: drug perturbation
Association: gene-drug perturbation associations by differential expression of gene following drug perturbation
Measurement: gene expression by RNA-seq

Increased expression (100):
- MUC6 (mucin 6, oligomeric mucus/gel-forming (gene/pseudogene))
- NDRG1 (N-myc downstream regulated 1)
- MUC5AC (mucin 5AC, oligomeric mucus/gel-forming)
- FAT1 (FAT atypical cadherin 1)
- HSP90B1 (heat shock protein 90 beta family member 1)
- EEF2 (eukaryotic translation elongation factor 2)
- ITGA6 (integrin subunit alpha 6)
- ANXA2 (annexin A2)
- PABPC1 (poly(A) binding protein cytoplasmic 1)
- TXNIP (thioredoxin interacting protein)
- FLNB (filamin B)
- GPRC5A (G protein-coupled receptor class C group 5 member A)
- DSPP (dentin sialophosphoprotein)
- CEMIP (cell migration inducing hyaluronidase 1)
- P4HA1 (prolyl 4-hydroxylase subunit alpha 1)
- TNS4 (tensin 4)
- LOC112694756 (uncharaterized LOC112694756)
- SRRM2 (serine/arginine repetitive matrix 2)
- EZR (ezrin)
- RBPJ (recombination signal binding protein for immunoglobulin kappa J region)
- HMGCS1 (3-hydroxy-3-methylglutaryl-CoA synthase 1)
- PDIA3 (protein disulfide isomerase family A member 3)
- INSIG1 (insulin induced gene 1)
- MYH9 (myosin heavy chain 9)
- HSP90AB1 (heat shock protein 90 alpha family class B member 1)
- FNBP1L (formin binding protein 1 like)
- UBA6 (ubiquitin like modifier activating enzyme 6)
- KRT18 (keratin 18)
- PIGR (polymeric immunoglobulin receptor)
- RPL3 (ribosomal protein L3)
- SCD (stearoyl-CoA desaturase)
- KMT2E (lysine methyltransferase 2E (inactive))
- MLEC (malectin)
- CYP51A1 (cytochrome P450 family 51 subfamily A member 1)
- ITPRID2 (ITPR interacting domain containing 2)
- MED13L (mediator complex subunit 13L)
- ESYT2 (extended synaptotagmin 2)
- FDPS (farnesyl diphosphate synthase)
- VEGFA (vascular endothelial growth factor A)
- WAC (WW domain containing adaptor with coiled-coil)
- YWHAZ (tyrosine 3-monooxygenase/tryptophan 5-monooxygenase activation protein zeta)
- FAM13A (family with sequence similarity 13 member A)
- CALR (calreticulin)
- ERO1A (endoplasmic reticulum oxidoreductase 1 alpha)
- TPM3 (tropomyosin 3)
- RAB6A (RAB6A, member RAS oncogene family)
- WDR45B (WD repeat domain 45B)
- MACF1 (microtubule actin crosslinking factor 1)
- HNRNPA1 (heterogeneous nuclear ribonucleoprotein A1)
- RNF145 (ring finger protein 145)
- HUWE1 (HECT, UBA and WWE domain containing E3 ubiquitin protein ligase 1)
- PCBP2 (poly(rC) binding protein 2)
- MGAT5 (alpha-1,6-mannosylglycoprotein 6-beta-N-acetylglucosaminyltransferase)
- CCNY (cyclin Y)
- FOS (Fos proto-oncogene, AP-1 transcription factor subunit)
- SF3B1 (splicing factor 3b subunit 1)
- HERPUD1 (homocysteine inducible ER protein with ubiquitin like domain 1)
- NUP58 (nucleoporin 58)
- FHIP1A (FHF complex subunit HOOK interacting protein 1A)
- ITGB1 (integrin subunit beta 1)
- EIF4H (eukaryotic translation initiation factor 4H)
- FOSL1 (FOS like 1, AP-1 transcription factor subunit)
- ABHD2 (abhydrolase domain containing 2, acylglycerol lipase)
- ENO1 (enolase 1)
- SPTBN1 (spectrin beta, non-erythrocytic 1)
- BNIP3L (BCL2 interacting protein 3 like)
- P4HB (prolyl 4-hydroxylase subunit beta)
- DDIT4 (DNA damage inducible transcript 4)
- HSPA8 (heat shock protein family A (Hsp70) member 8)
- EPHA2 (EPH receptor A2)
- PDIA6 (protein disulfide isomerase family A member 6)
- KTN1 (kinectin 1)
- AP2B1 (adaptor related protein complex 2 subunit beta 1)
- EPCAM (epithelial cell adhesion molecule)
- YTHDC1 (YTH N6-methyladenosine RNA binding protein C1)
- SLC2A1 (solute carrier family 2 member 1)
- TMF1 (TATA element modulatory factor 1)
- MMAB (metabolism of cobalamin associated B)
- SREBF2 (sterol regulatory element binding transcription factor 2)
- TMBIM6 (transmembrane BAX inhibitor motif containing 6)
- TFG (trafficking from ER to golgi regulator)
- HSD17B12 (hydroxysteroid 17-beta dehydrogenase 12)
- ARLN (allregulin)
- APLP2 (amyloid beta precursor like protein 2)
- NCOR2 (nuclear receptor corepressor 2)
- NFAT5 (nuclear factor of activated T cells 5)
- AFDN (afadin, adherens junction formation factor)
- EMP1 (epithelial membrane protein 1)
- MCL1 (MCL1 apoptosis regulator, BCL2 family member)
- LAMB3 (laminin subunit beta 3)
- CSNK1A1 (casein kinase 1 alpha 1)
- YBX1 (Y-box binding protein 1)
- KIF5B (kinesin family member 5B)
- RPL21 (ribosomal protein L21)
- ITGB4 (integrin subunit beta 4)
- CYP2S1 (cytochrome P450 family 2 subfamily S member 1)
- TCF7L2 (transcription factor 7 like 2)
- DNM2 (dynamin 2)
- RTN4 (reticulon 4)
- FDFT1 (farnesyl-diphosphate farnesyltransferase 1)

Decreased expression (100):
HSPA5, TPT1, GAPDH, PTMA, TMSB10, SLC12A2, CD55, ATP1B1, RPS24, NPSR1, MYO1E, RPLP1, H1-0, MDM2, KRT8, IMMP2L, RPLP2, FHIT, KLF5, EXT1, IRF2BP2, GMDS, RPS6, ANTXR2, NALF1,
RPS21, HSP90AA1, FOXP1, HMGB1, BCKDHB, MT2A, PTPRK, RPS27A, AGAP1, BTBD9, VTI1A, FAF1, CCSER1, ACTG1, DIAPH2, RPS8, FUS, GPHN, ZBTB20, DLG1, TAS2R14, TCF12, MYO1D, ANK3, RAD51B,
CALM2, SLC7A11, BTG1, PDE4D, RPL38, HNRNPK, TAF1D, ABLIM1, SERINC5, ZFP36L2, IER3, PATJ, EXOC4, SMYD3, RPL6, FRMD5, EIF4G2, RAB10, GDF15, RPS23, RPL9, POF1B, YWHAB, H3-3B, RAD21,
GNB1, HNRNPAB, NEBL, SOX4, MBD5, PARD3B, ATRX, PTPRG, SBF2, PLCB1, CCDC91, EREG, MECOM, RPS19, FOXP2, ALCAM, KDM3A, RPL35A, RPS25, COMMD10, RPL8, SAMD5, PPP3CA, CHCHD2, RRBP1
